Gene set: BRD-K35671498
Species: Homo sapiens
Database: Harmonizome dataset LINCS L1000 CMAP Chemical Perturbation Consensus Signatures
Set type: small molecule perturbation
Association: gene-small molecule associations by differential expression of gene following small molecule perturbation
Measurement: gene expression by L1000 assay

Increased expression (217):
CPEB3, GOLGA1, DDX5, HMBOX1, CRTC3, RPL37, DACT1, SUPT7L, DNAJC16, UBE3A, ITSN2, TAS2R4, ENTPD4, SYNGR1, ALDH5A1, SETD1B, S100PBP, RPRD2, C10orf88, STX6, NOTCH3, ARID4B, SLC16A2, RPL6, GABRG2,
SGPL1, PRDM2, HECW1, PHF1, BCL9, PTEN, RAP2B, MTMR9, NOX4, NACA4P, APPL1, KCTD3, PSG9, BPTF, RAB5B, COBLL1, NHLRC2, LRCH1, LINC00574, THUMPD1, ADAR, PARN, ALG13, ARB2A, PHKA2,
ZC3H11A, PATZ1, RBM41, UBQLN2, TRPV1, JARID2, E2F3, BICRAL, ARAP2, TTBK2, EFR3B, AREL1, EPM2A, MTOR, PNISR, ELMO1, CBX7, STRADA, SLC46A3, ARHGEF12, ZEB2, MYRIP, NAT2, TSC1, URB1,
ITGAV, FAM168A, NUP153, ATAD2B, DNMT3B, GON4L, CCSER2, TMEM35A, PSME3IP1, ASPN, CAPRIN2, C2orf42, G6PC2, MGAM, HOMER2, MCM6, SPAST, DNAJB14, SLC38A10, NEUROD2, TRAF6, SPOCK1, BAG5, MDC1, TRRAP,
TPP1, DCAF8, TPT1, ZFYVE26, C2CD3, RNF38, FAM174B, LMOD1, BGN, GNPAT, TERF2, PLXNC1, SRD5A1, APOL6, RRN3, CSTF2T, R3HDM1, CNOT4, INSR, NEO1, WDFY3, KCNAB1, PIGV, PAPOLG, AAK1,
MDN1, BAZ2B, EIF4G2, BCOR, BICD1, RAB6B, HERC2, GYS2, BRCA1, NCBP3, NEK4, KLHL2, PTPN4, CDC42BPA, ZBTB10, ARHGAP5, FSCN1, LPAR2, TMEM131, MAN1C1, PSG7, ZNF268, TRIM52, SP2, FUBP3,
RUNX1, PKD2, CPA4, ATP9A, SAR1A, RETREG2, SLC35D1, PPIP5K1, CYB5R2, FTSJ3, MED13L, TLK2, EZH1, SCN9A, PIKFYVE, MTUS1, HNRNPA2B1, LDLRAD4, PDCL, FAM193A, NBEA, MAP4K3, SERINC5, CERS6, NRIP1,
KCNMB4, TEC, TLE1, USP12P1, SYNE1, SYNJ1, BRD8, COL5A2, NR2C1, FZD3, USP6NL, FBXO21, NCOA1, CROT, KCNA5, CDK14, MPP3, RNF44, PRPS2, ZNF236, QTMAN, RAB6A, APOLD1, RBM48, OR10H3,
ZBTB24, HTATSF1, FZD5, ADAM22, CDK19, PDE4A, DDX42, SBNO1, HNRNPH2, SNAPC5, PSMC5, MIA3, IQSEC1, SHROOM2, KIF16B, KLHL3, CNOT1

Decreased expression (437):
TIMM17B, LAMA3, RPS6KB2, TMED9, CLDN14, U2AF1, GRAP2, TCAP, H2BC11, UBE2S, ISOC2, HNF1A, CRLF1, NKX2-5, ASIC4, LIPE, FAM182A, PQBP1, CRACDL, UCP3, PDAP1, TRAF4, STK16, KCNG2, GIPR,
PFKFB4, OBSCN, ZFPL1, GLP1R, RAB5C, ZNRD2, HBZ, KCNQ4, DTX3, SNX5, PITPNM1, PNMA3, DLST, COL17A1, TWF2, SPAG8, YIPF2, GPR68, B9D1, PPIL6, CLASRP, SSNA1, GDF5, RS1, ELP5,
NTN3, CCDC85B, HSPB7, COX6A2, GTF2H4, GSTP1, PDCD1, MOSPD3, PPP1CA, B9D2, TAGLN2, TLX2, ADISSP, TUT1, BET1L, RAC3, ANKRD2, DDX51, SRCAP, TRIM15, FUT7, ARFRP1, SPEF1, CHIA, YKT6,
PNPLA2, MAX, YIF1A, PCDHB12, PLD2, KRT3, CLDN9, CBR1, HNRNPA0, DGKQ, ABCB8, ALDH3B1, LSM4, PEX16, SNRPB, NSMF, ERF, ADAM15, CAPZB, MECR, VRTN, PRMT1, TNNC1, TXNL4A, TBX4,
CEBPE, MVD, ADCY8, HNRNPF, MDFI, RNF126, SLC39A4, CYTH3, CCT5, TRIM25, BAX, NCAPH2, GIPC1, NKX6-1, FFAR3, OPRL1, AAMP, UBE2M, RGS14, PRKCG, DYRK1B, RCC1, NFKBIL1, SNAPC2, LRRC42,
ATP8B3, EMD, CDK4, AP1S1, TMEM59L, ENTPD2, EPN1, NKX2-8, TONSL, TREH, TCTN1, TESC, DLK2, GUK1, GRTP1, PPP4C, ROBO4, HNRNPUL2, HMX1, GALR2, GALK1, TXNIP, TUBA4B, PGC, ARF5,
POLR2J, MYL3, CRYBB2, MORN1, SELENOW, ZNF205, ARRB2, POLDIP2, POU3F4, NDUFA7, ITPA, FAAP24, FOLR1, TLX1, LSM14B, PAFAH1B3, MNX1, STMN3, PCSK1N, MYH2, NPM3, MRPL23, S100A3, ITGA6, TSC22D4,
COX8A, ASMTL-AS1, WNT6, B4GALT2, GPKOW, PLCH2, KRT36, GP1BB, TMEM121, MAGOH, PRDM8, PFDN6, FCGRT, PITX1, MRPL12, POFUT1, MAPKAP1, CFAP410, MGAT3, PTGES2, OXCT2, GRAP, PSMD8, PLPPR3, GNAI2,
ELAVL1, EEF1AKMT2, ATP2A1, NPAS1, MKRN3, ELK1, OPRD1, TRIM17, CYC1, ARL6IP4, CCDC28B, PRR7, ST6GALNAC4, ZSCAN2, FUS, SYT5, GADD45GIP1, PDCD5, TSPAN1, RHAG, CTDSPL, LPCAT3, SLC18A3, EHMT1, GPR162,
CEBPA, TFF2, REM1, POLR2L, PPP5C, H2AC14, SEC13, SLC6A11, RAB40C, CYP2W1, POLD2, ZNF646, LIMD2, CAPZA2, RGS10, GNB2, ZFTRAF1, CAPN11, SSTR5, ETV2, FOXJ1, MLF1, GFUS, RAD23B, ANKRD53,
WDR25, EVX1, ILK, TUBA8, CABP2, FOXB1, SLC39A1, CSF2RA, GJA8, KMT2D, CA3, IQCC, TCF15, CPNE7, DNASE2, RTEL1, STX10, TPSD1, OR7C1, GRK1, DRAP1, ZMAT5, ABT1, COPE, IL23A,
SLC35A2, DUSP21, CORT, RAB40AL, OTOF, CCDC134, WDR62, DOT1L, ADGRB1, ZXDB, AGER, IFT57, IHH, EXTL1, PRSS21, AKT2, KCNQ3, RRP9, POLR2J2, PNMT, LAMB3, GNB1L, CHAF1B, SIX5, UNC93B1,
USP13, CHRNE, ROM1, INO80B, TRIM31, GPR132, DEF8, H1-2, H2BC9, KDELR1, PLEKHA4, TBX10, H2AC13, XRCC3, ALKBH4, TMED1, DRC11, ABITRAM, SGCA, HNF1B, CDC37, MAP3K10, TNS4, CHRNG, SIT1,
TNNI2, FGF6, CDC123, PIP5K1A, CBX8, PRSS50, KIF1C, OR10H2, TOMM40, AANAT, CRYBA2, SIRT2, DSTN, PSMA7, GNAI3, SYMPK, SLC25A23, DNAH6, CPVL, CDK16, RHOC, FZD8, SIVA1, FGF22, BPNT2,
CASS4, FZD9, TMEM134, TOLLIP, ULBP2, ZBTB7B, ANXA6, IDUA, SLC16A8, KISS1, DNAH17, CDK2AP2, IBSP, CWF19L1, HOXD12, CAVIN2, KCNK13, FBXL8, MAD2L1BP, SLC6A15, DGAT1, CDKN1C, POU2F2, TMBIM1, MPDU1,
DEFA6, KSR1, HOXB3, CSN1S1, CES1P1, MPI, TWSG1, PRDM12, IGF2-AS, RABEP1, RNASEH2A, USP39, GTF3C5, CBARP, GPR37L1, TSR3, SAA3P, DTYMK, RAC2, NPPA, ZNF768, DUX4L8, KDM5B, PRPF19, CLPTM1,
ELOA2, AQP4, SFTPD, TRMU, PMM1, RAMP1, EXD3, ASIC2, KCNH4, TNFRSF1B, TRPC4AP, ORMDL2, FKBP10, DNM2, SLC9A3, PRDM9, CLN5, RNF146, CINP, RASA3, AQP7, VEGFB, P3H3, NUBP2, MRPS12,
DPF1, COA1, PRKAG1, PTCRA, TRNAU1AP, DGCR6L, PDLIM2, FSCN2, SLC9D1, MBL1P, FAM110D, MLLT1
